LY2801653
Homo sapiens, Harmonizome dataset DeepCoverMOA Drug Mechanisms of Action

Link: https://pubchem.ncbi.nlm.nih.gov/compound/44603533
Set type: drug perturbation
Association: gene-small molecule associations by differential expression of gene following small molecule perturbation
Measurement: protein expression by mass spectrometry

High expression (99):
- CYP24A1 (cytochrome P450 family 24 subfamily A member 1)
- VWA1 (von Willebrand factor A domain containing 1)
- PDLIM3 (PDZ and LIM domain 3)
- CD55 (CD55 molecule (Cromer blood group))
- DUSP4 (dual specificity phosphatase 4)
- SERPINE2 (serpin family E member 2)
- NFIB (nuclear factor I B)
- TRIM2 (tripartite motif containing 2)
- NT5E (5'-nucleotidase ecto)
- MYL9 (myosin light chain 9)
- DHRS3 (dehydrogenase/reductase 3)
- FOXO1 (forkhead box O1)
- TEX15 (testis expressed 15, meiosis and synapsis associated)
- CNTNAP3 (contactin associated protein family member 3)
- FGB (fibrinogen beta chain)
- ABCA2 (ATP binding cassette subfamily A member 2)
- AHR (aryl hydrocarbon receptor)
- MAN1A1 (mannosidase alpha class 1A member 1)
- MET (MET proto-oncogene, receptor tyrosine kinase)
- SEC14L2 (SEC14 like lipid binding 2)
- LRATD2 (LRAT domain containing 2)
- PRX (periaxin)
- ZFX (zinc finger protein X-linked)
- RNF141 (ring finger protein 141)
- SREBF1 (sterol regulatory element binding transcription factor 1)
- CHPF (chondroitin polymerizing factor)
- TMEM231 (transmembrane protein 231)
- TTLL4 (tubulin tyrosine ligase like 4)
- FOXC1 (forkhead box C1)
- ABHD3 (abhydrolase domain containing 3, phospholipase)
- BTBD3 (BTB domain containing 3)
- CTBS (chitobiase)
- ZNF587 (zinc finger protein 587)
- NAXD (NAD(P)HX dehydratase)
- PPFIBP1 (PPFIB scaffold protein 1)
- CHST7 (carbohydrate sulfotransferase 7)
- LTBP3 (latent transforming growth factor beta binding protein 3)
- LYRM1 (LYR motif containing 1)
- H6PD (hexose-6-phosphate dehydrogenase/glucose 1-dehydrogenase)
- ELF3 (E74 like ETS transcription factor 3)
- EEF1A1 (eukaryotic translation elongation factor 1 alpha 1)
- LIPH (lipase H)
- TGIF1 (TGFB induced factor homeobox 1)
- TRAIP (TRAF interacting protein)
- ADGRG6 (adhesion G protein-coupled receptor G6)
- PGGHG (protein-glucosylgalactosylhydroxylysine glucosidase)
- PDLIM5 (PDZ and LIM domain 5)
- PITPNM1 (phosphatidylinositol transfer protein membrane associated 1)
- C15orf40 (chromosome 15 open reading frame 40)
- MUTYH (mutY DNA glycosylase)
- GPRC5C (G protein-coupled receptor class C group 5 member C)
- TAGLN (transgelin)
- ZKSCAN1 (zinc finger with KRAB and SCAN domains 1)
- ZNF749 (zinc finger protein 749)
- PLIN2 (perilipin 2)
- FUT8 (fucosyltransferase 8)
- MYO15A (myosin XVA)
- DYNLT3 (dynein light chain Tctex-type 3)
- FBXL6 (F-box and leucine rich repeat protein 6)
- FRAS1 (Fraser extracellular matrix complex subunit 1)
- B4GALT7 (beta-1,4-galactosyltransferase 7)
- POP5 (POP5 ribonuclease P/MRP subunit)
- NR3C1 (nuclear receptor subfamily 3 group C member 1)
- TAF10 (TATA-box binding protein associated factor 10)
- ODAD2 (outer dynein arm docking complex subunit 2)
- STN1 (STN1 subunit of CST complex)
- ZBTB43 (zinc finger and BTB domain containing 43)
- TCIRG1 (T cell immune regulator 1, ATPase H+ transporting V0 subunit a3)
- BRIP1 (BRCA1 interacting DNA helicase 1)
- GULP1 (GULP PTB domain containing engulfment adaptor 1)
- ZNF362 (zinc finger protein 362)
- PLCG2 (phospholipase C gamma 2)
- MELTF (melanotransferrin)
- ERN1 (endoplasmic reticulum to nucleus signaling 1)
- ATP8B1 (ATPase phospholipid transporting 8B1)
- ADAT1 (adenosine deaminase tRNA specific 1)
- IBTK (inhibitor of Bruton tyrosine kinase)
- PTPRG (protein tyrosine phosphatase receptor type G)
- F5 (coagulation factor V)
- PRPF40B (pre-mRNA processing factor 40B)
- NLRX1 (NLR family member X1)
- MMP14 (matrix metallopeptidase 14)
- LAMB1 (laminin subunit beta 1)
- B3GALNT2 (beta-1,3-N-acetylgalactosaminyltransferase 2)
- CRAMP1 (cramped chromatin regulator 1)
- ZNF440 (zinc finger protein 440)
- PLOD2 (procollagen-lysine,2-oxoglutarate 5-dioxygenase 2)
- DSTN (destrin, actin depolymerizing factor)
- SPRY4 (sprouty RTK signaling antagonist 4)
- MRNIP (MRN complex interacting protein)
- CNOT6L (CCR4-NOT transcription complex subunit 6 like)
- MYT1 (myelin transcription factor 1)
- ARL13B (ARF like GTPase 13B)
- TRIM13 (tripartite motif containing 13)
- SIAE (sialic acid acetylesterase)
- YDJC (YdjC chitooligosaccharide deacetylase homolog)
- COMTD1 (catechol-O-methyltransferase domain containing 1)
- CLCC1 (chloride channel CLIC like 1)
- ACSL5 (acyl-CoA synthetase long chain family member 5)

Low expression (97):
ABCA7, MT2A, CST6, MT1E, MT1X, JUN, SDC4, CHURC1, TPGS1, KMT5A, PTMA, EREG, MT1L, SLC38A2, ZNF428, NES, LCORL, CDKN1A, CKS2, ODC1, TPM2, NASP, EPS8L1, GAS6, DERPC,
DNAJB14, DNAJB12, FBXO3, MSMO1, SMTN, ATP6V0D1, FDFT1, GTSF1, TRAK2, UBE2R2, CCNB1, SYTL3, PTMS, IGFN1, NR2F2, ATP6V1F, SRXN1, SPC24, TPM3, HMGCR, SEC14L1, PDP2, TIMP1, ZNF184, MSLN,
TPM1, CCND1, ALG3, UBE2J1, CALM2, TIMP2, LIX1L, PSRC1, SPINT2, HSPB1, ADIRF, CLU, CBFA2T2, TSR2, TSPYL2, NCSTN, ATP2C2, S100A14, FGD6, CDC34, CHCHD2P9, CXADR, AKT1S1, KHSRP, HMGCS1,
JPT1, ANLN, NAV3, MARK2, GLO1, VIM, ZFP1, SIRT2, HSPA1A, AMD1, YAP1, CPA4, MLPH, NDRG2, PBDC1, RABEP1, UBE2W, RCN2, DDAH2, B4GALT5, NUCB1, DBN1
